Organism: Mus musculus
Source: Enrichr library Disease Perturbations from GEO
Set type: genes differentially expressed in disease samples or models against controls
Resource: http://www.ncbi.nlm.nih.gov/geo/

Up-regulated or higher (276):
Retnlg, Cebpb, Aco2, Arsg, Ctf1, Nrg4, Prg2, Trim80, Tmem42, Cd14, Zfp791, Lgals4, Slc35g1, Per1, Tff3, Zc3h6, Aig1, Lgals3, Fndc3b, Eif1a, Mrpl20, Hsd17b10, Reg3a, Tmx4, Nampt,
Miga2, Klf13, Serpina3n, Icam1, Apoa4, Reg3g, Fam169b, Plin5, Spata24, Arrdc4, Rsad1, Get4, Aldh3a1, Adrm1, Acot3, Ell, Ear2, Gpd1, Coq7, Ddx39b, Alox5ap, Acnat2, Saa3, Znhit2, Thbs2,
Sult1e1, Reg2, S100a8, Krtdap, Fgf21, Myh8, Tmem100, Mcrip2, 1700123O20Rik, G6pc1, Srm, Ttc39a, Esm1, Defb4, Catsper2, Camp, Nudt19, Zfp653, Gadd45b, 1700067K01Rik, Htatip2, Ear4, Smim19, St3gal5, Lmo4,
Kiss1, Psmd9, Gpt2, Mrpl55, Galk1, Pim3, Asl, Zfas1, Slc37a4, Wnt5b, Ccl6, Psat1, Ramp1, Cyp7a1, Ldb1, Ctsl, Serpina11, Uap1l1, Got1, Rorc, Ube2e2, Slc19a1, Vnn3, Fbxo31, Cyp39a1,
Rab4a, S100a9, Nrbp2, Cdkn1a, Fndc10, Myl4, Tbc1d8, Ciart, Stfa1, Usp2, Nudt18, Cyp3a13, Lrtm1, Fkbp5, Upf3a, Eif4ebp3, Gpc3, 4833420G17Rik, Gpihbp1, Chchd2l2, Igfbp2, Tsku, Rhbdl2, Bltp3b, Reg3b,
Rbm3, Fcgr3, Cxcl13, Sult2a6, 1810055G02Rik, Msc, Bmper, Radx, Trmt61a, Nnmt, Gldc, Tha1, Nr1i3, Them4, Ddit4, Rbmx, Sag, Cpne8, Vps37b, Bik, Stard5, Inca1, Cyp4a31, Lce3b, Loricrin,
Nfkbiz, Tmem203, Cfl1, Thap12, Uxt, Tceal5, Apcs, Lrrc3, Lcn2, Ifitm6, Per2, Igf2, Chchd6, Krt13, Gnat1, Tkfc, Pnpla2, Sbk1, Rrp12, Mmp14, Idh3a, Sult1d1, Slc35e3, Bhlhb9, Cnr2,
Rpain, Man2a1, Marco, Ndufaf4, Ppargc1a, Ciapin1, Mdh2, Crcp, Pde6c, Sybu, A930018P22Rik, Nr1h4, Bex3, Hoga1, Igdcc4, Itih3, Ftsj3, Klf1, Lbp, Sln, Pnliprp1, Fau, Rhbdd2, Slpi, Plin4,
Cox10, Slc41a3, Prodh2, Etfbkmt, Acat1, Pex39, Gde1, Rgs16, Cyp2d9, Cidec, Serpinb6a, Noct, Dcxr, Fetub, Plppr1, Ccn2, Hnrnpdl, Tfrc, Cyp8b1, Mustn1, Cnst, Lce3c, Afp, Por, Ccdc120, Glrx,
Dcaf4, Slc45a3, Srsf11, Vcam1, Miox, Actg2, Camta2, Ahcy, Ginm1, Rab34, Fus, Apoa5, Etnk2, H19, Igfbp1, 1810009J06Rik, Asns, Adrb2, Pnpla1, Calml4, Tmem86a, Prkab1, Lrg1, Sdhaf1, Lyve1,
Ankrd2, Plk3, Cux2, Asprv1, Gldn, Slc51b, Pla2g7, Dmgdh, Ffar4, Mknk1, Zxda, Mgst2, Slc2a1, Grpel1, Hmox1, Serpina3m, Pld4, Cirbp, Coa6, Nfkbib, Leng9, Acer2, Cry2, Sgk1, Fpr2

Down-regulated or lower (324):
A1bg, Aacs, Aard, Abca2, Abca3, Abca8a, Abcb11, Acaa1b, Acaca, Acat3, Acly, Acot1, Acsl1, Acsl5, Acss2, Acy3, Adam32, Adck5, Adh1, Adh4, Adissp, Adprh, Akr1cl, Aldh1a1, Aldh1a7,
Alg14, Anxa6, Aox3, Apol9b, Aqp8, Arhgef39, Arsa, Aurka, Bco2, Bdh2, Bst2, C8a, C8b, C9, Ca3, Capn2, Ccl27a, Ccnb1, Ccnd1, Cd74, Cdc20, Cdca3, Cdh16, Cebpa, Cela1,
Cenpa, Ces1e, Ces1f, Ces3b, Cfd, Chad, Chrna4, Cish, Ckmt2, Cldn1, Clpx, Cmtm6, Col15a1, Col1a1, Col2a1, Copz1, Cryl1, Csad, Csrp3, Ctsc, Cutal, Cxcl9, Cyb5b, Cyb5r3, Cyp11b1,
Cyp1a2, Cyp2b10, Cyp2c55, Cyp2c67, Cyp2c70, Cyp2d13, Cyp2d40, Cyp2f2, Cyp3a11, Cyp4f14, Cyp4v3, Cyp51, Cyp7b1, Dct, Dhcr7, Dhrs7b, Dhx58, Dis3l, E2f1, Ebp, Egf, Egfr, Ehhadh, Eif4a2, Elovl6,
Emp1, Erg28, Exoc4, F11, Fabp5, Fads1, Fam25a, Fdps, Fkbp4, Foxa1, Foxq1, Fxyd2, Gale, Galnt11, Gas2, Gbp3, Ggcx, Glyat, Gm2a, Gphn, Gsta1, Gsta2, Gstm2, Gstm4, Gstm6,
H1f2, H2-Ab1, H2-Q10, H2-Q8, H2ac10, H2ac12, H2ac15, H2ac22, H2ac7, H2bc11, H2bc12, H2bc14, H2bc15, H2bc7, H2bc9, H3c6, Hal, Hamp, Hamp2, Hao2, Hapln4, Hemk1, Hes6, Hhex, Hikeshi,
HIST1H2AP, Hk2, Hmgcs1, Hsd17b12, Hsd17b2, Hsd17b6, Hsd3b4, Hsd3b5, Hsd3b7, Hsph1, Ide, Idh1, Idi1, Ifi27, Ifi27l2a, Igfals, Inmt, Insig1, Irf5, Irf6, Irf7, Isg15, Kap, Keg1, Kif2c,
Klk1, Klk1b4, Krt23, Kyat1, Lgals9, Lima1, Lman2l, Lrit1, Lss, Lum, Ly6a, Ly6e, Gck, Mb, Mbl1, Mcm10, Mcm5, Metrn, Mfsd1, Mgarp, Mid1ip1, Mlxipl, Mmd2, Mmp15, Mrnip,
Msmo1, Mug1, Mug2, Mup2, Mup20, Mup21, Mup5, Mup6, Mvd, Napsa, Nat8f1, Ndrg1, Nit2, Nox4, Nqo2, Nrep, Nrn1, Nsdhl, Nudt5, Nudt7, Oaf, Ociad2, Ogfrl1, Oxct1, Paox,
Pbk, Pcsk9, Pcyt2, Pdcd4, Pdia6, Pdzk1ip1, Perm1, Phlda1, Pigr, Pla2g1b, Plekhb1, Plekhb2, Plin2, Plk1, Pmvk, Pnlip, Ppid, Ppm1k, Ppp1r27, Prc1, Prelp, Prkra, Prps2, Prxl2b, Psen2,
Pter, Pvalb, Qdpr, Raet1b, Rapgef4, Rbms3, Rdh11, Rdm1, Rfc5, Rhou, Rida, Rnf141, Rnf186, Rnf5, Rsad2, S100a10, Sc5d, Scd1, Sec14l2, Sel1l3, Selenow, Serpina1e, Serpina6, Serpina7, Sigmar1,
Slc17a4, Slc25a1, Mup1, Slc25a30, Slc30a10, Slc34a1, Slc46a1, Slc46a3, Slc6a9, Acat2, Spata22, Spc25, Spon2, Spsb4, Sqle, Sqor, Srd5a1, Srebf1, Srr, Srsf5, Srsf7, St13, St6gal1, Stard4, Stip1,
Stmn1, Sucnr1, Sult2a8, Supt3, Sypl2, Syt1, Tcea3, Tgm2, Thrsp, Tlcd2, Tle6, Tm7sf2, Tmem106c, Tmem254, Ube2l6, Uchl3, Ugt2b1, Umod, Uox, Vegfb, Wnt2, Xlr4a, Zfp738, Zranb3

Gene set: cystic fibrosis DOID-1485 mouse GSE33319 sample 1048
Study: GSE33319
